Gene list: BRD-K45307260
Species: Homo sapiens
Database: Harmonizome dataset LINCS L1000 CMAP Chemical Perturbation Consensus Signatures
Set type: small molecule perturbation
Association: gene-small molecule associations by differential expression of gene following small molecule perturbation
Measurement: gene expression by L1000 assay

Increased expression (2):
AXIN1, VANGL1

Decreased expression (4):
PSME1, GAL3ST4, VASH1, NMT2
